Gene list: CPC006 OV7 6H-ct-200783-10.0
Species: Homo sapiens
Database: Enrichr library LINCS L1000 Chem Pert
Set type: genes differentially expressed after treatment with a drug or compound
Resource: https://clue.io/

Up-regulated or higher (93):
- DTNA (dystrobrevin alpha)
- FAM13A (family with sequence similarity 13 member A)
- ATP2B3 (ATPase plasma membrane Ca2+ transporting 3)
- TAF7L (TATA-box binding protein associated factor 7 like)
- FANCC (FA complementation group C)
- BMP3 (bone morphogenetic protein 3)
- MELK (maternal embryonic leucine zipper kinase)
- PKLR (pyruvate kinase L/R)
- GPC1 (glypican 1)
- PPIB (peptidylprolyl isomerase B)
- CEP290 (centrosomal protein 290)
- ADGRE5 (adhesion G protein-coupled receptor E5)
- CLEC16A (C-type lectin domain containing 16A)
- DICER1 (dicer 1, ribonuclease III)
- PPID (peptidylprolyl isomerase D)
- NQO2 (N-ribosyldihydronicotinamide:quinone dehydrogenase 2)
- APEH (acylaminoacyl-peptide hydrolase)
- PTPRC (protein tyrosine phosphatase receptor type C)
- ATP2B2 (ATPase plasma membrane Ca2+ transporting 2)
- KLK13 (kallikrein related peptidase 13)
- KHSRP (KH-type splicing regulatory protein)
- BHMT (betaine--homocysteine S-methyltransferase)
- HTRA1 (HtrA serine peptidase 1)
- ITPR3 (inositol 1,4,5-trisphosphate receptor type 3)
- OPRM1 (opioid receptor mu 1)
- GRN (granulin precursor)
- HSPG2 (heparan sulfate proteoglycan 2)
- CFH (complement factor H)
- BNIP3 (BCL2 interacting protein 3)
- HSP90B1 (heat shock protein 90 beta family member 1)
- NALF2 (NALCN channel auxiliary factor 2)
- IGHM (immunoglobulin heavy constant mu)
- MFNG (MFNG O-fucosylpeptide 3-beta-N-acetylglucosaminyltransferase)
- LOXL3 (lysyl oxidase like 3)
- MTMR8 (myotubularin related protein 8)
- ATP6V0A1 (ATPase H+ transporting V0 subunit a1)
- HUNK (hormonally up-regulated Neu-associated kinase)
- OXA1L (OXA1L mitochondrial inner membrane insertase)
- CASZ1 (castor zinc finger 1)
- SOX11 (SRY-box transcription factor 11)
- CNOT6 (CCR4-NOT transcription complex subunit 6)
- ADSS2 (adenylosuccinate synthase 2)
- BCL10 (BCL10 immune signaling adaptor)
- ABCA2 (ATP binding cassette subfamily A member 2)
- PTK2B (protein tyrosine kinase 2 beta)
- KCNA2 (potassium voltage-gated channel subfamily A member 2)
- L1CAM (L1 cell adhesion molecule)
- RREB1 (ras responsive element binding protein 1)
- NSUN6 (NOP2/Sun RNA methyltransferase 6)
- TMT1A (thiol methyltransferase 1A)
- HAVCR1 (hepatitis A virus cellular receptor 1)
- TCFL5 (transcription factor like 5)
- IGFBP1 (insulin like growth factor binding protein 1)
- GNAT1 (G protein subunit alpha transducin 1)
- HUS1 (HUS1 checkpoint clamp component)
- PPP4C (protein phosphatase 4 catalytic subunit)
- HERC6 (HECT and RLD domain containing E3 ubiquitin protein ligase family member 6)
- PTPN13 (protein tyrosine phosphatase non-receptor type 13)
- KIF5C (kinesin family member 5C)
- WFDC8 (WAP four-disulfide core domain 8)
- CASP1 (caspase 1)
- RFX1 (regulatory factor X1)
- AQP1 (aquaporin 1 (Colton blood group))
- NPR2 (natriuretic peptide receptor 2)
- BCKDK (branched chain keto acid dehydrogenase kinase)
- KAT6A (lysine acetyltransferase 6A)
- NRF1 (nuclear respiratory factor 1)
- PMS2P5 (PMS1 homolog 2, mismatch repair system component pseudogene 5)
- CDK16 (cyclin dependent kinase 16)
- ATP6V1E1 (ATPase H+ transporting V1 subunit E1)
- FPGS (folylpolyglutamate synthase)
- DNAI2 (dynein axonemal intermediate chain 2)
- RFPL2 (ret finger protein like 2)
- NTRK2 (neurotrophic receptor tyrosine kinase 2)
- CDC42 (cell division cycle 42)
- ARL2BP (ARF like GTPase 2 binding protein)
- PBX1 (PBX homeobox 1)
- HSPH1 (heat shock protein family H (Hsp110) member 1)
- EAF2 (ELL associated factor 2)
- GJB5 (gap junction protein beta 5)
- PMEPA1 (prostate transmembrane protein, androgen induced 1)
- CAT (catalase)
- KLHL26 (kelch like family member 26)
- HADHA (hydroxyacyl-CoA dehydrogenase trifunctional multienzyme complex subunit alpha)
- SLC26A1 (solute carrier family 26 member 1)
- ZFAND5 (zinc finger AN1-type containing 5)
- TCF3 (transcription factor 3)
- IQCH (IQ motif containing H)
- LAMB4 (laminin subunit beta 4)
- G3BP2 (G3BP stress granule assembly factor 2)
- NPFFR1 (neuropeptide FF receptor 1)
- TCP11L1 (t-complex 11 like 1)
- RBMS1 (RNA binding motif single stranded interacting protein 1)

Down-regulated or lower (79):
- ADM (adrenomedullin)
- AFM (afamin)
- AICDA (activation induced cytidine deaminase)
- AKAP13 (A-kinase anchoring protein 13)
- ALDH3B1 (aldehyde dehydrogenase 3 family member B1)
- ANKHD1 (ankyrin repeat and KH domain containing 1)
- APOC4 (apolipoprotein C4)
- ARHGAP11A (Rho GTPase activating protein 11A)
- ARID5B (AT-rich interaction domain 5B)
- ARMH3 (armadillo like helical domain containing 3)
- ARSD (arylsulfatase D)
- ASAH1 (N-acylsphingosine amidohydrolase 1)
- ASB4 (ankyrin repeat and SOCS box containing 4)
- ASGR2 (asialoglycoprotein receptor 2)
- ATN1 (atrophin 1)
- B4GALT3 (beta-1,4-galactosyltransferase 3)
- BICD1 (BICD cargo adaptor 1)
- BLNK (B cell linker)
- BLOC1S1 (biogenesis of lysosomal organelles complex 1 subunit 1)
- BRCA2 (BRCA2 DNA repair associated)
- BTF3 (basic transcription factor 3)
- C11orf71 (chromosome 11 open reading frame 71)
- CALM1 (calmodulin 1)
- CCDC59 (coiled-coil domain containing 59)
- CCL2 (C-C motif chemokine ligand 2)
- CDK1 (cyclin dependent kinase 1)
- CENPN (centromere protein N)
- CHD8 (chromodomain helicase DNA binding protein 8)
- COL5A1 (collagen type V alpha 1 chain)
- CRYGB (crystallin gamma B)
- CRYGC (crystallin gamma C)
- CTSE (cathepsin E)
- DENR (density regulated re-initiation and release factor)
- DERL1 (derlin 1)
- DOCK9 (dedicator of cytokinesis 9)
- DUSP3 (dual specificity phosphatase 3)
- EIF1AX (eukaryotic translation initiation factor 1A X-linked)
- ERAP1 (endoplasmic reticulum aminopeptidase 1)
- ETF1 (eukaryotic translation termination factor 1)
- FANCI (FA complementation group I)
- FEV (FEV transcription factor, ETS family member)
- FGFR2 (fibroblast growth factor receptor 2)
- FTSJ1 (FtsJ RNA 2'-O-methyltransferase 1)
- FYN (FYN proto-oncogene, Src family tyrosine kinase)
- GNPDA1 (glucosamine-6-phosphate deaminase 1)
- GYS1 (glycogen synthase 1)
- H2BC8 (H2B clustered histone 8)
- H4C4 (H4 clustered histone 4)
- HESX1 (HESX homeobox 1)
- HGF (hepatocyte growth factor)
- IL13RA1 (interleukin 13 receptor subunit alpha 1)
- IL16 (interleukin 16)
- INF2 (inverted formin 2)
- ING1 (inhibitor of growth family member 1)
- ITCH (itchy E3 ubiquitin protein ligase)
- JADE2 (jade family PHD finger 2)
- MAPKAPK2 (MAPK activated protein kinase 2)
- MIF (macrophage migration inhibitory factor)
- PIK3C2B (phosphatidylinositol-4-phosphate 3-kinase catalytic subunit type 2 beta)
- PPP2R5A (protein phosphatase 2 regulatory subunit B'alpha)
- PRCP (prolylcarboxypeptidase)
- PRSS23 (serine protease 23)
- PTPN21 (protein tyrosine phosphatase non-receptor type 21)
- SATB1 (SATB homeobox 1)
- SCP2 (sterol carrier protein 2)
- SGF29 (SAGA complex associated factor 29)
- SKIC2 (SKI2 subunit of superkiller complex)
- SNHG20 (small nucleolar RNA host gene 20)
- TGM4 (transglutaminase 4)
- TPI1 (triosephosphate isomerase 1)
- XBP1 (X-box binding protein 1)
- ZNF783 (zinc finger protein 783)
- ZNF787 (zinc finger protein 787)
- ZNF79 (zinc finger protein 79)
- ZNHIT2 (zinc finger HIT-type containing 2)
- ZNHIT3 (zinc finger HIT-type containing 3)
- ZNHIT6 (zinc finger HIT-type containing 6)
- ZSCAN12 (zinc finger and SCAN domain containing 12)
- ZSCAN16 (zinc finger and SCAN domain containing 16)
